# LJP005 HT29 24H-mitoxantrone-1.11

Organism: Homo sapiens
Source: Enrichr library LINCS L1000 Chem Pert
Set type: genes differentially expressed after treatment with a drug or compound
Resource: https://clue.io/

Up-regulated or higher (96):
TXNIP, CRIP1, PHYH, SGK1, KDM5D, SLC25A4, MIR22HG, PINK1, CD9, DECR1, EIF1AY, OSBPL1A, TMEM106C, BAG3, SRSF6, BCL3, UBR7, PRPS2, MX1, EIF5A, HSPB1, SYNM, DDX3Y, MYLK, CORO1A,
FZD6, DDB2, MYL6B, CHI3L1, HLA-DQB1, KRT6B, RPS4Y1, AQP3, RFC2, WDTC1, CCL18, PI3, C1QA, NAT1, TUFT1, IRF7, HLA-DQA1, ENO2, MX2, LBH, CDKN1A, RETREG1, LHX2, ABCC5, PRSS23,
CLU, IFI6, HERC5, RBP1, NIBAN1, HERC6, MAN1C1, DCLK1, RRAGD, ANXA5, DYNLT3, RNF167, PER2, CD163, SORBS3, CSRP2, CTSL, KRT14, C1R, PPL, CTSV, IFI27, SOD2, CCNE2, TSC22D3,
ISG15, TMSB15A, CCN2, C1QB, FUCA1, ETV5, GLRX, P4HA2, S100A2, HSPA2, TFAP2C, CXADR, MICB, SPAG4, KRT17, EMP1, TSPAN4, CYFIP2, UBE2A, OAS1, SDC4

Down-regulated or lower (98):
- MICAL2 (microtubule associated monooxygenase, calponin and LIM domain containing 2)
- CFI (complement factor I)
- AUTS2 (activator of transcription and developmental regulator AUTS2)
- TGFBI (transforming growth factor beta induced)
- TMEM47 (transmembrane protein 47)
- NOP16 (NOP16 nucleolar protein)
- PPARG (peroxisome proliferator activated receptor gamma)
- SERPINB1 (serpin family B member 1)
- S100P (S100 calcium binding protein P)
- TRAP1 (TNF receptor associated protein 1)
- NPM3 (nucleophosmin/nucleoplasmin 3)
- NME1 (NME/NM23 nucleoside diphosphate kinase 1)
- IGL (immunoglobulin lambda locus)
- LTF (lactotransferrin)
- LCN2 (lipocalin 2)
- MECOM (MDS1 and EVI1 complex locus)
- NARS2 (asparaginyl-tRNA synthetase 2, mitochondrial)
- SRP72 (signal recognition particle 72)
- STK10 (serine/threonine kinase 10)
- OLFM4 (olfactomedin 4)
- SLC6A15 (solute carrier family 6 member 15)
- MRPL12 (mitochondrial ribosomal protein L12)
- PTGS2 (prostaglandin-endoperoxide synthase 2)
- CNDP2 (carnosine dipeptidase 2)
- IARS2 (isoleucyl-tRNA synthetase 2, mitochondrial)
- RIOX2 (ribosomal oxygenase 2)
- LYZ (lysozyme)
- MTA1 (metastasis associated 1)
- APOD (apolipoprotein D)
- TLR4 (toll like receptor 4)
- ATXN1 (ataxin 1)
- CLNS1A (chloride nucleotide-sensitive channel 1A)
- BZW2 (basic leucine zipper and W2 domains 2)
- LYPLA1 (lysophospholipase 1)
- EPRS1 (glutamyl-prolyl-tRNA synthetase 1)
- GMDS (GDP-mannose 4,6-dehydratase)
- CEACAM6 (CEA cell adhesion molecule 6)
- XIST (X inactive specific transcript)
- INSIG1 (insulin induced gene 1)
- MYC (MYC proto-oncogene, bHLH transcription factor)
- ANXA1 (annexin A1)
- GPX2 (glutathione peroxidase 2)
- UCK2 (uridine-cytidine kinase 2)
- CXCL11 (C-X-C motif chemokine ligand 11)
- PROM1 (prominin 1)
- CD200 (CD200 molecule)
- CFH (complement factor H)
- HEPH (hephaestin)
- ITGA4 (integrin subunit alpha 4)
- GATAD2A (GATA zinc finger domain containing 2A)
- NHP2 (NHP2 ribonucleoprotein)
- ELANE (elastase, neutrophil expressed)
- AKR1C3 (aldo-keto reductase family 1 member C3)
- CCND2 (cyclin D2)
- OPN3 (opsin 3)
- ABCE1 (ATP binding cassette subfamily E member 1)
- C1QBP (complement C1q binding protein)
- STUB1 (STIP1 homology and U-box containing protein 1)
- NME4 (NME/NM23 nucleoside diphosphate kinase 4)
- MAP3K5 (mitogen-activated protein kinase kinase kinase 5)
- HMBS (hydroxymethylbilane synthase)
- SLC7A11 (solute carrier family 7 member 11)
- ITGA6 (integrin subunit alpha 6)
- SORL1 (sortilin related receptor 1)
- LARP1 (La ribonucleoprotein 1, translational regulator)
- TKT (transketolase)
- STEAP1 (STEAP family member 1)
- PYCR1 (pyrroline-5-carboxylate reductase 1)
- AKR1C1 (aldo-keto reductase family 1 member C1)
- CREB3L2 (cAMP responsive element binding protein 3 like 2)
- ACACA (acetyl-CoA carboxylase alpha)
- SERPINA1 (serpin family A member 1)
- FGFR4 (fibroblast growth factor receptor 4)
- NR3C1 (nuclear receptor subfamily 3 group C member 1)
- ADK (adenosine kinase)
- RGCC (regulator of cell cycle)
- SRM (spermidine synthase)
- TM9SF3 (transmembrane 9 superfamily member 3)
- ANGPT1 (angiopoietin 1)
- MPZL2 (myelin protein zero like 2)
- TSPAN8 (tetraspanin 8)
- COMMD10 (COMM domain containing 10)
- ACP3 (acid phosphatase 3)
- VCAN (versican)
- ITM2A (integral membrane protein 2A)
- AKR1C2 (aldo-keto reductase family 1 member C2)
- HBD (hemoglobin subunit delta)
- CCNB1 (cyclin B1)
- CYP3A5 (cytochrome P450 family 3 subfamily A member 5)
- LPAR6 (lysophosphatidic acid receptor 6)
- TCN1 (transcobalamin 1)
- FASN (fatty acid synthase)
- INPP4B (inositol polyphosphate-4-phosphatase type II B)
- SPARC (secreted protein acidic and cysteine rich)
- AK4 (adenylate kinase 4)
- SORD (sorbitol dehydrogenase)
- AKR1B10 (aldo-keto reductase family 1 member B10)
- NFE2 (nuclear factor, erythroid 2)
